# primidone

Organism: Homo sapiens
Source: DSigDB
Evidence: expression signature from Connectivity Map microarrays

Down in HL60 cells (1):
RPS11

Down in PC3 cells (78):
- NBPF15 (NBPF member 15)
- EXOSC2 (exosome component 2)
- SKP2 (S-phase kinase associated protein 2)
- PLEC (plectin)
- PEG10 (paternally expressed 10)
- CHM (CHM Rab escort protein)
- OTUB1 (OTU deubiquitinase, ubiquitin aldehyde binding 1)
- SHMT2 (serine hydroxymethyltransferase 2)
- IGFBP4 (insulin like growth factor binding protein 4)
- SPAG9 (sperm associated antigen 9)
- MET (MET proto-oncogene, receptor tyrosine kinase)
- ATP6V1A (ATPase H+ transporting V1 subunit A)
- DCTN1 (dynactin subunit 1)
- LY6E (lymphocyte antigen 6 family member E)
- PFN1 (profilin 1)
- XPO7 (exportin 7)
- LSM7 (LSM7 homolog, U6 small nuclear RNA and mRNA degradation associated)
- ADISSP (adipose secreted signaling protein)
- NDUFV1 (NADH:ubiquinone oxidoreductase core subunit V1)
- DDX3X (DEAD-box helicase 3 X-linked)
- NBPF11 (NBPF member 11)
- GLUL (glutamate-ammonia ligase)
- EEF1A2 (eukaryotic translation elongation factor 1 alpha 2)
- PPP2R5D (protein phosphatase 2 regulatory subunit B'delta)
- EXOC5 (exocyst complex component 5)
- SLC29A1 (solute carrier family 29 member 1 (Augustine blood group))
- UBE4B (ubiquitination factor E4B)
- PRPF31 (pre-mRNA processing factor 31)
- PRPF4 (pre-mRNA splicing tri-snRNP complex factor PRPF4)
- FARSA (phenylalanyl-tRNA synthetase subunit alpha)
- KDELR1 (KDEL endoplasmic reticulum protein retention receptor 1)
- NBPF10 (NBPF member 10)
- AK2 (adenylate kinase 2)
- PXN (paxillin)
- YWHAE (tyrosine 3-monooxygenase/tryptophan 5-monooxygenase activation protein epsilon)
- NBPF8 (NBPF member 8)
- UBAP2L (ubiquitin associated protein 2 like)
- UBE2G2 (ubiquitin conjugating enzyme E2 G2)
- F11R (F11 receptor)
- PKM (pyruvate kinase M1/2)
- FCF1 (FCF1 rRNA-processing protein)
- CLPTM1 (CLPTM1 regulator of GABA type A receptor forward trafficking)
- COPE (coat protein complex I subunit epsilon)
- SEL1L (SEL1L adaptor subunit of SYVN1 ubiquitin ligase)
- BHLHE40 (basic helix-loop-helix family member e40)
- CALU (calumenin)
- RANGAP1 (Ran GTPase activating protein 1)
- TM9SF4 (transmembrane 9 superfamily member 4)
- BCL2L1 (BCL2 like 1)
- ATP6V1C1 (ATPase H+ transporting V1 subunit C1)
- ARID1A (AT-rich interaction domain 1A)
- LMAN1 (lectin, mannose binding 1)
- UBA1 (ubiquitin like modifier activating enzyme 1)
- CXCL8 (C-X-C motif chemokine ligand 8)
- FKBP1A (FKBP prolyl isomerase 1A)
- CDK17 (cyclin dependent kinase 17)
- PSEN1 (presenilin 1)
- ARF1 (ARF GTPase 1)
- MIR3620 (microRNA 3620)
- LDLR (low density lipoprotein receptor)
- NBPF12 (NBPF member 12)
- GDI2 (GDP dissociation inhibitor 2)
- TMED2 (transmembrane p24 trafficking protein 2)
- MAT2A (methionine adenosyltransferase 2A)
- EIF2S3 (eukaryotic translation initiation factor 2 subunit gamma)
- NAPA (NSF attachment protein alpha)
- NBPF14 (NBPF member 14)
- ID1 (inhibitor of DNA binding 1)
- COPA (coat protein complex I subunit alpha)
- SEC23A (SEC23 homolog A, COPII component)
- PHLDA1 (pleckstrin homology like domain family A member 1)
- MRPS12 (mitochondrial ribosomal protein S12)
- BUB1 (BUB1 mitotic checkpoint serine/threonine kinase)
- SNAP23 (synaptosome associated protein 23)
- HNRNPC (heterogeneous nuclear ribonucleoprotein C)
- NBPF9 (NBPF member 9)
- NUP62 (nucleoporin 62)
- NBPF7P (NBPF member 7, pseudogene)

Up in PC3 cells (48):
ACAP2, ANKRD12, ATP6V0E1, COX5B, DHX29, DIPK1A, EBP, EEF1D, EEF1E1, EIF5B, ENO1, FBXO11, GGCX, GRSF1, GUK1, H3-3A, HSP90B1, IER3IP1, IK, MAGT1, MARCKS, MCL1, MRPL52, NMT2, NPEPPS,
NUCKS1, PDPK1, PGK1, PMCH, PRRC2C, RAB2A, RC3H2, RGL1, RHEB, RPAIN, RPL14, RPL27A, RPL37A, RPL38, RPLP2, RPS10, RPS11, SNRPE, TCF3, TMCO6, TRAM1, TXN, VDAC3
